valproic acid-5219
Homo sapiens, Harmonizome dataset CMAP Signatures of Differentially Expressed Genes for Small Molecules

Set type: small molecule perturbation
Association: gene-small molecule associations by differential expression of gene following small molecule perturbation
Measurement: gene expression by microarray

Increased expression (100):
- RPAIN (RPA interacting protein)
- YY2 (YY2 transcription factor)
- HHAT (hedgehog acyltransferase)
- MBD2 (methyl-CpG binding domain protein 2)
- FADS2 (fatty acid desaturase 2)
- OSGIN2 (oxidative stress induced growth inhibitor family member 2)
- ADM (adrenomedullin)
- CEACAM4 (CEA cell adhesion molecule 4)
- GFI1 (growth factor independent 1 transcriptional repressor)
- EPHA3 (EPH receptor A3)
- HROB (homologous recombination factor with OB-fold)
- NDUFA2 (NADH:ubiquinone oxidoreductase subunit A2)
- FLJ22184
- BBS9 (Bardet-Biedl syndrome 9)
- MED15 (mediator complex subunit 15)
- APOLD1 (apolipoprotein L domain containing 1)
- BORCS6 (BLOC-1 related complex subunit 6)
- ADGRE5 (adhesion G protein-coupled receptor E5)
- NFKBIB (NFKB inhibitor beta)
- SLC52A1 (solute carrier family 52 member 1)
- TUT4 (terminal uridylyl transferase 4)
- H3C6 (H3 clustered histone 6)
- LINC00652 (long independently transcribed non-coding RNA 652)
- TTC9 (tetratricopeptide repeat domain 9)
- HRH2 (histamine receptor H2)
- WSB1 (WD repeat and SOCS box containing 1)
- IQCE (IQ motif containing E)
- MED9 (mediator complex subunit 9)
- CLGN (calmegin)
- RSPH14 (radial spoke head 14 homolog)
- WIZ (WIZ zinc finger)
- POLL (DNA polymerase lambda)
- CYP2A6 (cytochrome P450 family 2 subfamily A member 6)
- MNMIP1 (manchette microtubule inner protein 1)
- CRHR2 (corticotropin releasing hormone receptor 2)
- PRKCE (protein kinase C epsilon)
- ZNF783 (zinc finger protein 783)
- SH3GL3 (SH3 domain containing GRB2 like 3, endophilin A3)
- TBX3 (T-box transcription factor 3)
- ITM2C (integral membrane protein 2C)
- RGS12 (regulator of G protein signaling 12)
- GM2A (ganglioside GM2 activator)
- GPR137 (G protein-coupled receptor 137)
- CORO7 (coronin 7)
- CCPG1 (cell cycle progression 1)
- KIF13A (kinesin family member 13A)
- NOVA2 (NOVA alternative splicing regulator 2)
- SNRK (SNF related kinase)
- KRT15 (keratin 15)
- NEDD4L (NEDD4 like E3 ubiquitin protein ligase)
- WDR62 (WD repeat domain 62)
- TNFRSF10C (TNF receptor superfamily member 10c)
- ABCC3 (ATP binding cassette subfamily C member 3)
- CHST5 (carbohydrate sulfotransferase 5)
- GPR157 (G protein-coupled receptor 157)
- ARTN (artemin)
- ERN2 (endoplasmic reticulum to nucleus signaling 2)
- CLCN7 (Cl-/H+ antiporter 7)
- CDON (cell adhesion associated, oncogene regulated)
- FOXN3 (forkhead box N3)
- SLC12A8 (solute carrier family 12 member 8)
- IFT27 (intraflagellar transport 27)
- APC (APC regulator of Wnt signaling pathway)
- TTLL4 (tubulin tyrosine ligase like 4)
- JAK2 (Janus kinase 2)
- IL12RB1 (interleukin 12 receptor subunit beta 1)
- FBLN1 (fibulin 1)
- PKP2 (plakophilin 2)
- TAF9B (TATA-box binding protein associated factor 9b)
- UPF3A (UPF3A regulator of nonsense mediated mRNA decay)
- CNPPD1 (cyclin Pas1/PHO80 domain containing 1)
- PPFIA3 (PPFI scaffold protein A3)
- PAPPA2 (pappalysin 2)
- DYRK3 (dual specificity tyrosine phosphorylation regulated kinase 3)
- GPLD1 (glycosylphosphatidylinositol specific phospholipase D1)
- RUSF1 (RUS family member 1)
- LAMP1 (lysosome associated membrane protein 1)
- DOK4 (docking protein 4)
- FGD1 (FYVE, RhoGEF and PH domain containing 1)
- CXCR4 (C-X-C motif chemokine receptor 4)
- ARHGAP33 (Rho GTPase activating protein 33)
- ASIC1 (acid sensing ion channel subunit 1)
- TRPC1 (transient receptor potential cation channel subfamily C member 1)
- SLC24A1 (solute carrier family 24 member 1)
- S100A13 (S100 calcium binding protein A13)
- POU2F2 (POU class 2 homeobox 2)
- PDCD6 (programmed cell death 6)
- BBC3 (BCL2 binding component 3)
- FN1 (fibronectin 1)
- STXBP6 (syntaxin binding protein 6)
- MTCP1 (mature T cell proliferation 1)
- VPS9D1 (VPS9 domain containing 1)
- SLC48A1 (solute carrier family 48 member 1)
- ASPH (aspartate beta-hydroxylase)
- NT5DC3 (5'-nucleotidase domain containing 3)
- PRDM1 (PR/SET domain 1)
- MAPK8IP3 (mitogen-activated protein kinase 8 interacting protein 3)
- CBFA2T2 (CBFA2/RUNX1 partner transcriptional co-repressor 2)
- ACTN1 (actinin alpha 1)
- PLAAT1 (phospholipase A and acyltransferase 1)

Decreased expression (95):
GEMIN8, ASPSCR1, CYP26A1, TIMM22, IL22, DOC2A, BMERB1, RPL13P5, NOL12, GTF2H3, RBM41, DACH1, PRELID3A, ZNF286A, RCBTB2, ISG15, ZNF124, MBTD1, IDI2-AS1, UNC119, DNASE1L1, SP140L, H4C4, PAFAH1B2, H1-4,
ALKBH4, H4C6, PRR4, TMEM212, GAMT, KLF3, DSCAM, HOXC13, SPRYD7, TCTN2, FAAH, SSBP3, MDM4, TBX19, GNB1L, CDK3, IFI6, ALDOC, SLC35F5, ACTL8, ZNF304, MRPS18C, ZNF205, METTL16, TAF15,
DNAJC28, ARPIN, HTR1E, IRF7, TAOK1, CORT, VAX2, NOCT, STRA6, RHOG, CNGB3, MAP3K1, SLC2A8, H2AC14, TRIM25, VASH2, KIAA0894, SLC68A1, BAGE, INO80D, ZNF195, ZNF350, SPRY2, IFIT1, ASCC2,
STARD13, MOSPD3, CMKLR2, DRC9, ACTN4, H4C3, NPM3, ASH1L, BHLHE41, ZNF675, APOD, ZNF506, SELENOP, SLC35C1, ZMAT5, PTCD2, ANKZF1, CORO1A, DGCR11, B4GALNT1
